Gene list: BUB1B knockdown 96h A549
Species: Homo sapiens
Database: Enrichr library L1000 Kinase and GPCR Perturbations
Set type: genes differentially expressed after knockdown, knockout, mutation or overexpression of the named gene
Resource: https://clue.io/

Up-regulated or higher (300):
ZIC4, ALAS1, NAG18, H3C1, TRPC3, SOX18, ZNF44, CACNA1B, TAOK2, ZNF440, BTBD7, LIMK2, ZNF549, ZNF780B, SPATA1, FBXO4, ZNF222, SEMA3D, RNF25, ZNF674, DLC1, PDC, SNAPC4, SAFB2, VPS13B,
GARNL3, POLR2A, MYO7B, LETM1, PIK3R3, AKAP8L, MYC, FAM193A, SPTBN5, PHGDH, DPY19L1P1, DUOX1, ADARB2, IFT54, KDM4A, PHF14, MCPH1, ACVR1B, MSH4, DSTYK, ZNF234, CDKAL1, SHH, SOCS1, KIF25-AS1,
IFT38, MTMR3, TLL2, DOCK9, ZNF787, TAF1, RPL7, CRYBG2, RAVER2, FSCN2, MGC13053, DOCK6, CDK5R1, AP4E1, PTPRB, C6orf47, LYST, HOXB8, EIF5A2, TNFRSF9, MECP2, ZNF79, TRMT44, OR11A1, ZCCHC14,
GADD45A, BAG5, GCM2, ZNF614, SQSTM1, FAM20B, ZNF225, CC2D1A, TTLL5, TLX2, IL1RN, PHF20L1, ZBTB48, PHAF1, ZNF112, CMKLR2, ASCL3, TOP3B, ZNF484, AKAP8, TFIP11, ATRX, KRT33B, SIGLEC8, ENDOU,
RFX1, CALML3, ADRA1A, DHX16, TTC22, STX4, LOC100130331, HLA-DRB6, KRT36, SMARCA4, RSRC2, ASCL2, HMHB1, GHR, ZKSCAN5, ZNF45, MAPKAPK5, MLLT10, MTF2, CCDC30, RARS2, CNOT4, CDADC1, TRAF6, IRGQ,
SBNO1, RALGDS, SRPK2, NOS1, DCTN1, AMBRA1, ZNF174, MAGOH, PRKD2, CEP350, ASTE1, TNFRSF4, DLX4, ARHGEF15, GRB10, PMAIP1, ADRB1, IDUA, KRTAP1-3, KLK13, MUSK, FLJ13224, SLIT3, CBLL1, AGBL3,
RGR, RPS2P45, PRDM2, FKRP, AGGF1, MIF, RMND5A, PCGF3, ZBTB33, DOK3, RBM10, RBM5, ZMYM5, ST8SIA3, VCPIP1, CPLANE2, MTF1, UBE2L6, CDK13, PTPN21, OR12D2, THOC5, SYCE1L, RBM28, NXF1,
RASAL2, LCOR, RXFP3, PCDHGA1, SLC9A3, NPY2R, SLC2A4, ZNF324, SUGP1, N4BP2L2-IT2, CACNA1G, CHRNB4, IFNA6, SPATA31C2, RBM15, TP53AIP1, KEAP1, CHRNA6, VPS53, TAS2R7, ZNF460, PDCL, CPSF4, PPP4R4, ZRSR2,
LOC257152, EBNA1BP2, CDKL5, ZNF764, ZNF3, DRD3, PCDHB17P, ZNF407, PLCH1, MTRF1L, CYTH3, OSGIN2, ZNF629, SOX4, BTN2A1, NEUROG3, PPP2CB, ZNF273, MAU2, TEX12, TTF1, FAM13C, UNC5B, DYM, HOXD12,
CREBBP, ABL2, KCNK13, DNAH17, H4C7, GPR75, RAG2, GUCY1B2, MMP20, MTOR, LOC1720, NRDE2, OSBPL2, CTSL, IFNA1, MAB21L4, LPAR2, GPR157, GABRG3, KRT4, EDA, PCDH11Y, CIRSR, MC5R, KIF26B,
LOC100287483, ZNF84, ZNF749, POFUT2, DECR1, LCN1, ZNF224, ACAN, TRPC5, PTH, PPP1R3A, LCAT, SNRNP200, PIN4, NPHP4, SRRT, MFAP3, CLTC, RGS12, PML, KRTAP4-7, CADPS, CCL27, PKD2L2, LINC00588,
CCDC40, TBC1D19, JUN, LRRC3, RCVRN, FETUB, USP12, ADCYAP1R1, KBTBD2, TAX1BP1, MIP, HHAT, BPY2, SUV39H2, AAK1, SNAI1, PLA2R1, MUC7, RAB40A, SSTR4, APC, GPR68, H3-4, GABPB1, CTAGE11P

Down-regulated or lower (300):
ACRV1, ACSBG2, ADAM18, ADAM5, ADAMTS7, ADCY10, ADGRE3, ADGRV1, AKAP4, AKT2, ALDH1B1, ALDOAP2, ALLC, ANXA7, AQP6, ARHGAP1, ATG10, ATP2B3, ATXN2L, AURKA, AVP, AVPR1B, BIRC5, BLVRA, BMP10,
BMP8B, BPNT1, BRD7P3, BTN2A3P, BUB1, BUB1B, C13ORF41, C1orf159, CABP2, CABP5, CACNA1F, CACNA1I, CATSPERG, CBL, CCDC70, CCDC9, CCHCR1, CDC25C, CDK1, CENPM, CENPO, CEP43, CETN1, CFAP70, CHAF1A,
CHRM5, CHRNB3, CHST8, COG4, CPNE3, CPNE6, CRHR2, CRYBA1, CRYBB2, CRYGA, CSF2, CSNK1G1, CST8, DAZAP1, DCLK2, DELEC1, DIAPH3, DMC1, DNAH3, DNAJB12, DNM1L, DRD4, DRICH1, DSCC1, DUS2,
ECE2, ECH1, EEF1A1, EFCAB6, ELK1, EMILIN2, EMX1, EPO, ERC2-IT1, ERN1, FAM182B, FANCA, FCGR1A, FH, FLJ11292, FOXP3, FSHR, GABRR2, GAGE1, GAS8-AS1, GCM1, GJA8, GJA9, GJD2, GK2,
GLYR1, GNAS, GNAT1, GNRH2, GPR12, GPR25, GRIK3, GRIN2B, GRIP1, GSTT4, GTF2A2, GUCA1B, H4C6, HAUS5, HEYL, HGH1, HPF1, HTR4, HTR6, HTR7P1, ICAM5, IFNA10, IFNA14, IFNA21, IFNA4,
IGHG1, IKZF4, IL3, IL5RA, IMPG2, ITFG2, JAK3, KCNA4, KCNC4, KCNIP2, KCNJ5, KCNQ3, KIAA0509, KIAA1654, KIR2DS3, KIR3DX1, KLF17P1, KLHDC2, KLHL35, KNTC1, KRT83, LAMA1, LDHAL6B, LGALS13, LILRA1,
LIM2, LIMK1, LINC00474, LOC100128640, LOC100129648, LOC100130741, LOC100131825, LOC100507284, LOC441601, LOC80054, LRRC20, LRRC37BP1, LY6G5C, MAPK11, MAPKAPK2, MAT2A, MBD2, MC2R, MCM4, MPPED1, MRM1, MRPL19, MRPS12, MRPS16, MTAP,
MTHFR, MVK, MXD3, MYOG, NCLN, NFKBIB, NIN, NKX6-1, NR6A1, NUP88, ODF1, OPRL1, OPRM1, OR2W1, OR5I1, OR7C2, OSBPL7, OTUD7B, PACC1, PAK4, PARP1, PCDHA5, PCMT1, PDE11A, PDPR,
PDZD7, PEX19, PFN1, PGK2, PKMYT1, PLSCR2, POLR1G, POU6F1, PRAMEF11, PRR34, PRSS53, PRY, PTGER3, PTPRS, PUF60, PXN, QPCTL, RAD51, RBM34, RGSL1, RHO, RPL21, RPL30, RPL32, RPL7A,
RPLP0, RPS10, RPS13, RPS15, RPS15A, RPS18, RPS24, RPS29, RPS4X, RPS6, RRH, RUVBL1, SAMD4B, SCAND2P, SCCPDH, SCIN, SCTR, SDHB, SETDB1, SGK2, SIRT5, SIX5, SLC11A1, SLC12A3, SLC19A4P,
SLC30A5, SLC34A1, SLC35F6, SLC4A5, SLC9A7, SLITRK2, SMG7-AS1, SMNDC1, SPAM1, SSX7, SYNGR4, SYT2, TACR3, TAF6L, TBC1D29P, TBX5, TBX6, TCL6, TCP10L3, TEDC2, TFDP3, TMEM212, TMEM238L, TNP1, TNR,
TONSL, TRBC2, TRGV5, TRIM17, TRMT61B, TRPM8, TSPY1, TUB, TULP2, U2AF2, UBE2D4, USP49, VAC14, VPS28, VPS33A, WDR55, WIZ, WRNIP1, XRCC3, YIF1B, ZBTB7B, ZCWPW1, ZFR2, ZNF215, ZNF280B
